# Uxt Required Spermatogenesis Mice GSE111740 1

Organism: Mus musculus
Source: Enrichr library RNAseq Automatic GEO Signatures Mouse
Set type: genes differentially expressed between conditions of a GEO RNA-seq study

Up-regulated or higher (250):
Rnaset2b, Vcam1, Spcs1, Gm28778, Zim1, Odc1, Gm11483, Pdlim4, Vstm4, Chst15, Mapk4, Lefty1, Ctsl, Fcgrt, Il10rb, Spry2, Sirt3, Folr1, Isoc2a, Nudt8, Mtrnr2l7, Tor1b, Gm8250, Gm15602, Epop,
Tmsb15b2, Mmachc, Mcee, Eny2, Aplnr, Tlcd2, Alg5, Gm10036, Gm7293, Rpl17-ps10, Sec22a, Gm17383, Cox6b2, Capn1, Serpina12, Ren1, GM20388, Carhsp1, Gm8181, Pitrm1, Pcdhga1, Mtln, Timm21, Slc27a3, Romo1,
Tmem256, Ifi203-ps, Esd, Lipa, Tst, Aldh3b1, Kcng4, Pex11b, Gm15801, Fuom, Alpk2, Hspb9, Gm5617, Ech1, Lpcat2, Serpinf1, Gm2445, Phyh, Rps27, Npl, Gm7993, Gng10, Nphs1, Ctps2, Erlec1,
Pink1, Serpina5, Cage1, Rpl36-ps12, Cma1, Itgb5, Zeb1, Pigyl, Adck2, Rbm14, G6pc3, Rpl5, Spic, Xaf1, Ifi27, Chchd5, Hsd3b7, Sel1l3, S100a8, Slirp, Gm13136, Grcc10, Snph, Arln, Mpst,
Gm9200, Fxyd1, Epdr1, Gm36189, Gstt2, Ca12, Gm8304, Dynlt1a, Grb14, Rpl27, Pitpnm3, Fdxr, Gm28635, Gm8783, Psmg3, Cpq, Gm21985, Aldh1a7, Ndufc1, Tmed1, Ctsk, Tpsb2, Gm12573, Ifi204, Gm7809,
Atp6v0e2, Ndufaf3, Gpx8, Fmc1, Cbx3-ps6, Flywch2, Prdm5, Cgrrf1, Vwa1, Bag2, Atraid, Scrn2, Tspo, Gm5537, Lifr, Slc2a4, Gm6352, Gm8116, Mrpl27, Dnajc15, Spsb2, Gm13370, 4930486L24Rik, E130114P18Rik, Atp5pf,
Rhbdl1, Eci2, Gm15785, Kcnmb4, Gm14046, Vwa7, Ccdc107, Plbd1, St3gal4, Gm5148, Gm4540, Rps29, Crispld1, AC245272.1, Gm9762, Spry4, Gm9847, Tpsab1, Bok, Msl3, Fau, Plp1, Naga, Fkrp, Rpl10a,
Smim1, Pcbd2, Speer4a1, Rps8-ps1, Gm8228, Ing4, Chp2, Gatd1, Ndufb4, Smim20, Selenof, Pcdhgb8, St3gal6, Dnase2a, Ak3, Rpl22l1, Rpl11, Gm9531, Gm4322, Cpa3, Nt5c3b, Akip1, Gfra1, Pcdhgb7, Smpdl3b,
Dnajc30, Hacl2, Akr1b7, Gm17936, H13, Fabp3, Rpl37, Gatd3a, Naglu, Tmem86a, Socs2, Pigh, Inha, Zxda, G0s2, Klhl42, Khk, Mpv17, Gm10241, Bricd5, Gm44609, Fcrl2, Ly6e, Mmp11, Gm10221,
Prdx2, Ptgr3, Aldh1b1, Vxn, C1ra, Gm4294, Rpl12, GM20671, Lage3, Adh1, Parp9, Gm10240, Gdnf, Sat2, Arhgef4, Gm14391, Hexb, Rpp25, Cltb, Gm37988, Ggt5, Rab27b, Rab11b-ps2, Greb1, Rpa3

Down-regulated or lower (250):
Alox12b, Prdm16, Pgap1, Pramel3b, Henmt1, Prr19, BC055324, Scube2, Map3k9, Pxt1, Piwil2, Ddx25, Hey1, Tuba3a, Gabra4, Ppp2r2c, Fdxacb1, Bend2, Prss50, Zfat, Taf7l2, Tdrd1, Met, Ttc34, Zswim5,
Lad1, Mageb4, Glcci1, Sohlh1, Homer2, Cnksr2, Zfp600, Adcy1, Mael, Steap1, Cd300ld3, Fam163b, Paqr9, Them6, Nlrp4c, Fgfr3, Sohlh2, Lonrf3, Mov10l1, Fmr1, Rcor2, Dnajc2, Dnmt3b, Pramel3a, Ndrg4,
Riox2, Tbx1, Rec114, Usp26, Dapk2, Frmpd1, Radx, Rftn1, Pls1, Mt2, Prr23a3, Adra2c, Nxf2, Upp1, Marveld2, Slc25a31, Otop1, Ddx4, M1ap, Hmga1, Slc17a7, Sertad4, Pcgf5, Gm41, Dusp2,
Dgat2, Dmrtb1, Tarbp2, Rhox13, Luzp4, Ly75, Wnt7b, Tspan33, Foxf2, Cracdl, Atp13a3, Rhox4e, Fndc3c1, Dazl, Ugt8a, Dusp9, Trim36, Meioc, Chga, Galnt12, AU022751, Rspo4, Myo1b, Plcg2, Smagp,
Nkain1, Rnf227, Cecr2, Sfmbt2, Gm10233, Utf1, Alyref, Nat10, Kcns1, Rasa2, Zfp988, Cebpz, Ctps1, St8sia5, Taf9b, Tox3, Siah1b, Pramel3d, Scn5a, Dab1, Afg2a, Wnt3a, Tex101, Clic6, Adcy10,
Mpped1, AC149090.1, Hs3st6, Tasor2, Tcea3, Bmi1, Eif5a2, D16Ertd472e, C2cd5, Hmx1, Magea3, Gfra3, Ascl2, Adgrg2, Fmnl1, Slc6a1, Spocd1, Crabp1, Ccnb1, Podxl, Fbxo30, Grik3, Fgf3, Dpep3, Hells,
TCTE3, Nrip3, Rab6b, Dnmt3l, Wdr3, Rps6ka6, Igf2bp1, Taf7l, Hccs, Tm9sf5, Rbmxl2, Ccnb1ip1, Strbp, Cldn3, TMEM28, Gm4779, Themis2, Mobp, Dscaml1, Prtg, Adgrd1, Ddx39a, Rnf128, Tlcd4, Asb9,
4930447C04Rik, Rims1, Pla2g4e, Cilp2, Gal3st1, Fbl, Polr3e, Yy2, Rnf17, Stk31, Gsr, Cdh15, Bcl11a, Rundc3b, Chrna5, Prom2, Tuba4a, Dhps, Irf6, Lef1, Nlrp14, Heatr1, Rgs16, Fzd10, Nek3,
Noc2l, Pramel13, Pp2d1, Epb41l4a, Dis3, Brsk2, Chad, Ctcfl, Mphosph8, Rarg, Vax2, Lmo1, Rbm46, Chrdl2, Fibcd1, Uchl1, Cldn6, Irf5, Ddx21, Txnrd3, Uba1y, Cc2d2b, Esx1, Tpgs2, Ttc39b,
Lin28a, Tdrd5, Runx3, Tfap2e, Tex11, Gnat2, Cpne7, Syce2, Pasd1, Evpl, Suv39h2, Mei4, Zrsr2, Cdc34, Cass4, Spock1, H2bw2, Eras, Npffr1, Rbp4, Neto2, Rhox10, Sox3, Tdrkh, Bnc1

Study: GSE111740
